# Panobinostat U266 24hr-10nM GSE56623

Organism: Homo sapiens
Source: Enrichr library RNA-Seq Disease Gene and Drug Signatures from GEO
Set type: genes differentially expressed between conditions of a GEO RNA-seq study
Resource: http://www.ncbi.nlm.nih.gov/geo/

Up-regulated or higher (498):
ACTG1, ADO, AHCYL1, AKIRIN1, AKR1B1, ALAD, ALDOC, ANXA11, ANXA2, ANXA5, ANXA6, AP1S1, AP2A1, APLP2, ARF3, ARF6, ARHGAP45, ARL6IP1, ARL6IP5, ARPC2, ARPC5, ASAH1, ATOX1, ATP2C1, ATP5F1B,
ATP5MC3, ATP6V0A1, ATP6V0C, ATP6V0D1, ATP6V1C1, ATP6V1E1, ATP6V1G1, B2M, B4GALT1, BCAP31, BCL2L11, BMF, BSG, BTF3, BZW1, CABLES1, CALCOCO1, CALM1, CALM3, CAP1, CAST, CBR1, CBX3, CBX6, CBX7,
CCDC50, CCDC69, CCL3, CCL3L3, CCPG1, CD63, CD70, CD74, CDC37, CDC42, CDKN1A, CEMIP2, CHD4, CHP1, CLDND1, CLGN, CLSTN1, CLSTN3, CLU, CMB9-22P13, CNN2, COPA, COPB1, CORO1C, COX4I1,
COX7A2L, CPNE3, CREG1, CTDSP2, CTNNA1, CTSA, CTSB, CTSD, CTSZ, CYCS, CYFIP2, CYTH1, DBNL, DCAF6, DDOST, DDX17, DLD, DUSP5, DYNLL2, EEF1A1, EEF1G, EEIG1, EFNA3, EHD3, EID1,
EIF2AK3, EIF3E, EIF3F, EIF3G, EIF3H, EIF3L, EIF4B, ELOVL5, EML4, EPB41L2, EPG5, ERICH3, F11R, FAM3C, FAU, FDFT1, FKBP8, FLNA, FLNB, FOXN3, FURIN, FUS, FXR1, G6PD, GABARAP,
GABARAPL2, GALNT2, GATM, GDI1, GIPC1, GM2A, GMPR2, GNL1, GNS, GOLM1, GOLM2, GPR108, GRINA, GRN, GUSB, H1-0, H1-10, H1-2, H2AC11, H2AC6, H2AZ2, H2BC21, H3-3B, HADHA, HDAC5,
HDAC9, HK1, HLA-A, HLA-B, HLA-C, HLA-DPA1, HLA-DRA, HLA-DRB1, HLA-E, HMG20B, HMOX1, HNRNPU, HSPB1, ID2, ID3, IDH1, IDH2, IER2, IGF2R, IGHA2, IGHE, ILK, IRF2BP2, ISCU, ITGB1,
ITGB7, ITM2C, JOSD1, JPT1, JUN, JUND, JUP, KIAA0040, KIDINS220, KIF5C, KLF10, KLF6, KLHL24, KRAS, LAMP1, LAMP2, LCP1, LDHB, LGALS1, LGMN, LIMD1, LIPA, LITAF, LMNA, LPIN1,
LRBA, LRP10, LTA4H, LTBP1, LYPLA2, MAGEA4, MAGEB2, MAN2B1, MAP1LC3B, MAP2, MAP2K2, MAPK1, MAPKAPK2, MAPRE2, MBNL1, MDH1, MFSD1, MGST3, MKNK2, MKRN1, MPZL1, MRFAP1, MT-CO1, MT-CO2, MT-CO3,
MT-ND1, MT-ND5, MT-ND6, MTPN, MTRNR2L1, MTRNR2L12, MTRNR2L8, MTURN, MXI1, MYH9, MYL12A, MYL12B, MYL6, NAMPT, NAP1L1, NAPA, NAXE, NBPF14, NCMAP, NCOA3, NDFIP1, NDN, NDNF, NDRG1, NDUFV1,
NEB, NEFL, NEO1, NEU1, NFE2L3, NOC2L, NOP53, NOTCH2, NOTCH2NLA, NPC2, NPTN, NRDC, OAS1, OAS2, OAT, OAZ1, OGA, OLFM2, OPTN, ORMDL3, OS9, OSBPL9, P4HB, PABPC1, PABPC4,
PAIP2, PAPSS1, PBX1, PBXIP1, PCDH20, PCMT1, PDCD4, PDE3B, PDIA3, PEG10, PEPD, PERP, PGK1, PIH1D1, PKM, PKN1, PLD3, PLEKHO2, PLIN3, PNP, POLR2E, POR, PPA1, PPP1CC, PPP1R10,
PRCP, PRDX1, PRDX2, PRDX6, PRKACA, PRKCSH, PRKD3, PRR13, PSAP, PTBP3, PTPRF, PTTG1IP, PXDN, QARS, QSOX1, RAB31, RAB7A, RABAC1, RABGAP1L, RACK1, RAP1B, RAP2B, RBM38, RHOA, RHOB,
RHOC, RNF11, RNF13, RNF19A, RPL10, RPL10A, RPL11, RPL12, RPL13, RPL13A, RPL14, RPL15, RPL17, RPL18, RPL18A, RPL19, RPL22, RPL23, RPL23A, RPL23AP42, RPL24, RPL26, RPL27, RPL27A, RPL28,
RPL29, RPL3, RPL30, RPL31, RPL32, RPL34, RPL35, RPL35A, RPL36, RPL36A, RPL37, RPL37A, RPL38, RPL39, RPL4, RPL41, RPL5, RPL6, RPL7, RPL7A, RPL8, RPL9, RPLP0, RPLP1, RPLP2,
RPS10, RPS11, RPS12, RPS13, RPS14, RPS15, RPS15A, RPS16, RPS17, RPS18, RPS19, RPS2, RPS20, RPS21, RPS23, RPS24, RPS25, RPS27, RPS27A, RPS28, RPS28P7, RPS29, RPS3, RPS3A, RPS4X,
RPS4Y1, RPS5, RPS6, RPS7, RPS8, RPSA, RTBDN, RTN2, RTN3, RTN4, SAMD9, SCAMP2, SDCBP, SELENOT, SERF2, SERPINI1, SGPP1, SGTA, SH3KBP1, SHKBP1, SKAP2, SKP1, SLC25A23, SLC25A3, SLC25A39,
SLC29A1, SLC38A2, SLC44A2, SND1, SNN, SNTA1, SNX1, SNX18, SNX29, SORT1, SPAG9, SPINT1, SPTAN1, SQSTM1, SSR4, ST13, ST3GAL5, STAT1, STIM1, STK10, STK17B, STOM, STRBP, STX7, STXBP2,
SUN2, SYT11, TAGLN2, TANC1, TAX1BP1, TGFB1, TIMP2, TM7SF2, TM9SF2, TMCO1, TMEM123, TMEM205, TMSB10, TMSB4X, TNFSF9, TOMM20, TOP2B, TPM3, TPP1, TPR, TPRG1L, TPT1, TUBA1A, TUBA1C, TUBB4B,
TUFM, TXNIP, TYK2, UBA52, UBB, UBC, UBE2QL1, UBE2S, UBL5, USP9X, VAMP7, VASP, VAT1, VCL, VDAC1, VIM, VPS26C, VPS35, WDTC1, WHRN, YPEL5, YWHAQ, ZMIZ2

Down-regulated or lower (498):
ABCE1, ABCF2, AC010970, ACAT2, ADI1, ADORA2A, ADPGK, ADSL, AHSA1, ALDH1L2, ALDOA, ALG3, ALYREF, ANP32B, ANP32E, ANXA7, AP2M1, AQP3, ARHGDIA, ARPC5L, ATE1, ATF4, ATF5, ATIC, ATP13A3,
ATP2A2, ATP5MC2, ATP5MF, ATRAID, ATXN2L, AZIN1, B4GALNT1, B4GALT3, BANF1, BCL2L1, BCLAF1, BIRC5, BTN3A2, C12orf57, CAD, CADM1, CALR, CALU, CANX, CAPZA1, CBX5, CCDC117, CCDC34, CCNA2, CCNB1,
CCND1, CCND2, CCR2, CCT2, CCT3, CCT5, CCT6A, CCT7, CD180, CD28, CD320, CD48, CD59, CDCA5, CDCA8, CDK4, CDV3, CERS2, CHST15, CKS1B, CLIC1, CLIC4, CLN6, CLPTM1L, CLTC,
CMPK1, CNDP2, CNOT1, CNOT9, CORO1A, COX8A, CPEB4, CPSF7, CREB3L2, CRTAP, CSDE1, CSE1L, CTPS1, CXCR4, CYC1, CYTIP, DCC, DDX21, DDX39A, DDX3X, DDX46, DDX56, DERL1, DHFR, DICER1,
DKC1, DNAJA1, DPH2, DUS3L, E2F2, ECPAS, EDNRB, EEF1B2, EIF1, EIF2S2, EIF3I, EIF3J, EIF4A1, EIF4G1, EIF4G2, EIF5, ELL2, EMC1, EMC10, EMP3, ENO1, EPRS1, ERGIC1, ERP29, ESPL1,
ETF1, EYA2, FADS1, FAM120A, FAM168B, FANCI, FEN1, FOXM1, FTL, FUBP1, GANAB, GAPDH, GARS1, GCN1, GHITM, GLE1, GNAS, GRWD1, GSTP1, GTF2I, GYPC, H2AZ1, HAUS2, HAX1, HCFC1,
HCLS1, HDGF, HDLBP, HEATR1, HINT1, HIPK2, HM13, HMCES, HMGA1, HMGB1, HMGB2, HMGN2, HNRNPA1, HNRNPA2B1, HNRNPA3, HNRNPAB, HNRNPC, HNRNPDL, HNRNPH1, HNRNPK, HNRNPM, HNRNPR, HNRNPUL1, HOMER3, HSP90AA1,
HSP90AB1, HSP90B1, HSPA5, HSPA8, HSPA9, HSPD1, HSPE1, HYOU1, IARS1, ICAM1, ICMT, IFNAR1, IGKC, IGKJ1, IGKV3-20, IGLC1, IGLC2, IGLL5, IGLV2-8, IL6R, IL6ST, ILF2, INPP5D, IRAK1, IRF4,
ITGA4, ITGA8, JCHAIN, JPT2, KANK1, KCNN3, KDELR1, KDM2A, KEAP1, KPNB1, LARP1, LARP4, LARS1, LAX1, LDHA, LDLRAP1, LMAN2, LMNB2, LONP1, LRRC59, LRRK1, LTAP1, MAGEC1, MAN1A1, MAN2A1,
MAPK6, MAPRE1, MARS1, MAZ, MBNL3, MCL1, MCM2, MCM4, MCM5, MCM6, MCM7, MDM2, MEF2D, MGAT3, MIF, MLEC, MRPL3, MRPL49, MRPS16, MRPS18B, MRPS2, MSH2, MSH6, MSI2, MT-ATP6,
MT-ATP8, MT-ND2, MT-ND4, MT-ND4L, MTDH, MTHFD1L, MTHFD2, MYBL2, MYCL, MYDGF, NAA50, NARS1, NCSTN, NDUFB2, NECTIN1, NELFCD, NEMP1, NFE2L1, NHP2, NLRP11, NME1, NME1-NME2, NME2, NMT1, NOLC1,
NPM1, NUCKS1, NUCLEOLIN, NUP188, NUP205, NUP210, ODC1, ORAI2, OTUD5, PA2G4, PAGE2, PAK2, PALM2AKAP2, PARK7, PARP1, PCNA, PCOLCE2, PDIA4, PDIA6, PFN1, PGD, PHACTR1, PHF19, PHGDH, PIM2,
PLK1, PLXNC1, POLE3, POU2AF1, POU2F2, PPIA, PPIB, PPIF, PPP1R16B, PRDM5, PRDX3, PRELID1, PRKDC, PRMT1, PRPF4, PRPF8, PRRC2A, PSAT1, PSMA1, PSMA4, PSMA7, PSMB5, PSMB6, PSMB7, PSMC3,
PSMC5, PSMD11, PSMD14, PSMD2, PSMD4, PSMD7, PSMD8, PSME3, PTBP1, PTMA, PTPA, PUF60, PYCR1, PYCR2, QPCT, RAB36, RAD21, RAD23A, RALGPS2, RALY, RAN, RANBP1, RASGRP3, RAVER1, RBBP4,
RBM14, RBM3, RBM39, RBM8A, RBMX, RCC2, RFWD3, RNF187, RPN1, RRM1, RRM2, RRP12, SCAMP3, SCNN1B, SCPEP1, SCRN1, SDC1, SEC13, SEC14L1, SEC24A, SEC61A1, SEL1L, SELENOH, SELENOI, SELPLG,
SEPHS1, SERBP1, SET, SF3A1, SF3B3, SH3PXD2A, SHCBP1, SHISA5, SHMT2, SKA2, SLAMF7, SLC1A4, SLC1A5, SLC20A1, SLC25A19, SLC25A5, SLC38A1, SLC3A2, SLC6A9, SLC71A1, SLC7A1, SLC7A5, SMC1A, SMC2, SMC4,
SNRNP200, SNRPC, SNTB1, SNU13, SON, SPAG5, SPCS2, SPCS3, SRCAP, SRGN, SRM, SRPRA, SRPRB, SRRM2, SRSF1, SRSF2, SRSF3, SRSF7, SSBP1, SSR1, SSR2, SSR3, SSRP1, ST6GAL1, STOML2,
SUMO3, SUPT16H, SUZ12, SYNCRIP, TAPBP, TCEA1, TCF3, TENT5C, TFDP1, TFRC, TIMM13, TMED10, TMED4, TMED5, TMEM106C, TMEM184B, TMEM214, TMEM258, TMEM87A, TMEM97, TMPO, TMPRSS3, TMX2, TNFRSF17, TNPO1,
TNS3, TOR3A, TPX2, TRA2B, TRAM2, TRBC1, TRIM28, TRMT112, TSPAN7, TSPY1, TSPY10, TSPY4, TSPY8, TSPY9, TUBA1B, TUBB, TUBG1, TYMS, U2AF2, UBA2, UBAP2L, UBE2J1, UBQLN1, UCHL1, UFC1,
UGGT1, UNG, USP7, VARS1, VBP1, VCP, VOPP1, WARS1, WDR33, WDR76, WDR82, WIPF1, XBP1, XPO1, XPOT, XRCC5, XRCC6, YARS1, YBX1, YWHAE, YWHAG, ZBTB38, ZFP91

Study: GSE56623
